Gender-related Gene Module From Cerebral Cortex PMID18849986
Homo sapiens, Enrichr library HDSigDB Human 2021

Study: PMID:18849986
Set type: gene signatures collected for Huntington's disease research
Resource: https://www.hdinhd.org/

Genes (13):
DDX3X DDX3Y EIF1AX EIF1AY KDM5D NLGN4X NLGN4Y PCDH11X PCDH11Y PLCXD1 PUDP USP9Y XIST
